Organism: Homo sapiens
Source: Enrichr library Sciplex Drug Perturbation Signatures 2025
Set type: genes differentially expressed after treatment with a drug or compound
Resource: https://jaspar.elixir.no/

Up-regulated or higher (498):
BICD1 PLD3 TMEM63A P2RX1 MBD5 GTF2F2 CAPN15 SMG7 IL23R AAGAB TMED8 PHIP USP36 JMJD1C GABPA DENND4C PNKD MTF2 KSR1 SEMA3A DNPEP ZMYM2 HM13 WSB1 ZNF791
KIAA1958 MPHOSPH8 CMTR1 CCAR1 FAF1 CHAF1A PEAK1 SOS1 RPS6KC1 RAB14 RBBP6 ANKRD26 EXO1 RAB2A LETMD1 ANK1 HECTD4 RHBDD1 PPARD GRIN2D CEP250 PDLIM7 RORA MICU1 ACER3
SRRM1 DHRS7B ALDH1A2 AIG1 KDM3B RHAG CSTPP1 MKLN1 TGFB1 SCAND3 SF3A3 RMDN3 GMPR DHTKD1 ARL15 RCOR1 PILRB DOT1L N4BP2L2 DMXL1 UBAP1 SS18L1 ZNF106 PSMD5 SORCS1
STXBP4 MEF2A DPY19L4 MBOAT2 SORT1 EP300 SSBP4 MRPL37 CRPPA RPL14 PPA1 ZCCHC8 ITGA5 ESRRB FOXJ3 PHF20 TUT4 FBXW2 MARCHF3 MARF1 USP48 UPF3B TOP3B SPAG9 SLC44A5
VWDE STAU2 RNF4 OSTM1 SHPRH MTBP DNAJC6 ZNF407 LGR4 TOR1AIP2 HIVEP1 RALGAPA1 ARID1A KPNA4 NR2C1 DCTN4 SH3GL1 AGAP1 XRN1 VTI1A XPR1 E2F3 SLC5A3 KANSL2 MCM3AP
PGPEP1 EXOC1 NF1 KDM7A CNKSR3 PKM CD2AP CDC27 NAA11 CTNNB1 MAPK8 EXOC6 SPATS2 PTK2B PDPK1 PRDM2 AFG2A KMT2C DEPDC5 MYL4 MSI2 MED4 SLC39A9 UBR2 PPP1R12B
MLXIP RBM39 KDM6A AVL9 SLC25A17 IGF2BP2 ATP9B BLTP3B PAFAH1B1 SETD2 ZNF592 ATG5 COX6C TET3 DYNC1LI1 RABGAP1L TBC1D8 KANSL3 REST HARS1 FBXL4 TTBK2 YTHDF2 COMT MBNL2
MTPN PUS7 HYOU1 DENND4A BMAL2 KAT6A TAOK3 ASH1L SCYL2 ARHGAP18 SPIRE1 RNF217 CHIC2 ARHGAP42 SOCS2 TBC1D5 RPL27 HNRNPM MICALL2 CPPED1 CYBA RHOBTB3 API5 GPC5 PDE8A
TIAM2 CNTNAP2 SESN1 UBE2E1 CNOT4 UBE2R2 DNM1L CLOCK HERC2 PMEPA1 CAMKMT MSH3 TNRC6B RPL32 HP1BP3 OGT SATB2 CHST11 ZEB2 TPR LIMS1 PIKFYVE GPAT3 MAP3K5 TIMM9
BCL2L13 HECW2 SND1 PTH2R GMEB1 TTC28 SRRM2 NDUFA10 TRAPPC10 IGF2BP3 NBEAL1 GIGYF2 GRTP1 TNRC6A PCDH9 P3H1 UBE2M CPED1 ELP2 FAM78A UBE2D2 SLC33A1 ZDHHC17 RNF145 NT5C3A
SNX6 ZNF146 XRCC5 COG5 PPM1E URB1 SBNO1 PEX14 BET1 SEL1L3 RBSN SEPTIN11 OLA1 ZMYM1 USP6NL NFAT5 ZMIZ1 SEPTIN7 PRP4K GSK3B PI4KA OSBP ERN1 DHX9 EEF1A1
NFATC2 VPS26C HERC4 USP25 CTPS2 FAM13B CCNI BABAM2 ALS2 SIK3 TLN1 HNRNPD ANKRD11 ARHGAP15 CAPZB NUDCD1 GIT2 BRMS1L ERBIN TCF20 RPS9 ZNF277 STIM1 GRB10 BRIP1
CSNK2A2 PLEKHM2 NAA15 FTO ZFC3H1 TBCE NKTR PCCA SNRNP70 ZNF800 ARL5A KRI1 CREB1 AFG1L UBE3D FASN ACTR3C MIGA1 UBE3C FRYL RREB1 PRKN FAM20B PLAGL1 IPO11
NUS1 GCN1 LMNA MTMR14 INVS ERC1 VWA8 KRT18 AHCYL2 MED13L CMC4 LPIN1 PIGU PPP6R2 TRNAU1AP UVRAG CD58 CCM2 CDK17 RERE PHF3 PIEZO1 PRKCB KIF1B CDC42SE2
CHD9 ETF1 DNAJC16 BTAF1 WDR36 POTEF MYO18B CDC14A KIF13A SLCO1A2 IMMP2L NPL LEPROT PPP1R12A CIAO1 EVI5 SRRT MORC3 TRPS1 GTF2IRD2B HAUS2 SESN2 CNOT1 UXT ADGRB3
CYTH1 FGFR1OP2 CUL1 MOB3B SMG6 TM9SF3 PPP1R16B LRSAM1 WDR20 SMCHD1 ADPGK NPEPPS MAP4K3 SUFU MAP3K14 USP15 SAMD4A KDM1A NSD3 THRB EXTL2 CEP170 ARIH1 TBC1D22B HIP1
ZNF267 PURA MOB3A SCAF4 RPS23 GNGT1 SF3B2 EIF2B3 RAPGEF2 TANGO2 HDDC2 JAK2 MFSD11 TFR2 NUFIP2 RBFOX2 RBM41 GFOD1 WWC2 STAT3 ZNRF1 LUC7L3 ZNRF2 MBTD1 MARK4
ENSA MGRN1 GON4L BCAP31 INO80 STK38 TXNDC12 AFF1 ATP2A3 STX6 DEAF1 SETD1A FOXK2 ASCC3 SYMPK ZRANB3 AK3 SNX9 ANKRD17 KPNA6 TMEM161B GAB2 HMBOX1 AHI1 COPB1
CDKAL1 DAXX DYNC1I1 SUPT6H SLC2A13 ALG8 TAMM41 CLYBL PPP4R2 CMSS1 TTC3 IPO9 FNBP1 PAXIP1 MRRF PAK1IP1 STXBP5 SH3BGRL WNK4 ATG4B ANKIB1 ZFAND6 GNAQ CARS1 MBNL1
BCL6 FBXL17 TRIP12 DNASE1 DOCK8 MOV10 MAST2 RFX7 PRKAR2B RNF157 PIP5K1B GOLPH3 NUCKS1 SMURF1 TAB2 CASS4 GSE1 DDX39B GOLIM4 RBM33 NRF1 RSU1 WNK1

Down-regulated or lower (500):
BLVRB FHIT FAM193A ABL1 ARID2 AKAP8L CBFB RFWD3 SCD KNTC1 RPLP1 RPS5 NR2C2 NPC1 SQLE SLC38A1 MKI67 G3BP1 TFF1 NLRP1 CORO2A TOP2A ZC3H7B VAC14 SEMA4B
FAM222B FLNA YWHAB MAML2 ENO1 SDHC TOMM6 CCT5 SLC7A6 CTSD LIMK1 CHD4 MYO3B TFPI FGGY INCENP ADD2 SSRP1 MAP4 KIF18A ORC5 USP14 FTH1 VPS72 PUM1
PRKCSH GDA DDX10 OSBPL3 NRIP1 PHPT1 DIP2A HECTD1 NUP210 VCL ZFYVE28 PPIB LARP1 ACBD6 CANX ALMS1 TBL1X TNIK CLTC FDPS GSPT1 HMGA1 REPS1 PPM1H GOLGA3
LRRC8B EIF3J TMSB10 RPS6KA3 EIF1 KCTD20 KANSL1 CALN1 TMCC1 PRRC2C LRPPRC PPP2R5A PRKCA RNASE3 RPL27A AMOTL1 MESD ANO10 HIPK2 DENND5A TMEM223 ASPM QSER1 LRCH1 MTFR1
TRIM24 FNDC3B SET UBE3A IQGAP1 CCT8 DHX34 NMT1 WDR12 GMDS UBA52 SIN3A RPL19 TUSC3 CDC25C DCAF10 PSMB1 THUMPD1 WTAP VASP HSP90AA1 TADA3 RIC1 TTC7A EIF3H
CKAP5 PRELID2 PKIB SERINC3 HS2ST1 PAICS CAP1 TIMM23 HNRNPU PPRC1 ABCE1 HUWE1 EEF2 UBAC2 KHDC4 RUVBL1 NSD1 UBAP2 TAF15 HNRNPF RPS16 MICAL3 HMGCR MYO1D IMMT
THOC1 CAPN7 PTPRJ XRCC6 HMMR EPS15 CAPZA1 LCMT1 CHD8 TRIM56 NCOA3 KHDRBS1 EHBP1 UBR4 WWOX ZRANB2 PDXK KCNC3 DPH6 NFE2L2 GRAP2 CALR SAP130 ANP32B COX8A
TRIM4 LRRC41 TLK1 AHCTF1 SPIDR WASF2 POM121 LRRFIP2 SNX29 DIP2B MARCHF7 NDUFAF6 RPL35 ARHGAP24 ACADM PLCL1 TNFRSF10A SELENOF ZNF518A KNL1 ITFG1 OPA3 WDPCP NONO EIF3B
LSG1 CCNA2 SMYD3 ACTR2 YAF2 PARD3B TCERG1 RHOH PIBF1 GPCPD1 ZNF609 SIPA1L1 TNPO3 BRCA1 IGF2BP1 BAZ2B MTX2 RHOA COPE GPHN ELOVL6 CCDC88A TRIM27 TMEM87A MECP2
HSPG2 AUH RAB10 AFF4 FOXN2 CDK12 PRKRIP1 NUDC CTDSPL2 INTS9 PKN2 BCAS3 NPTN STMN1 GALNTL6 FAM171A1 RPL30 HSP90B1 BSG NOL8 GNPAT RASSF3 RAB27B RPSA NPAT
MEIOB INSIG1 RPS29 BACH2 PTBP1 SPTY2D1 DHDDS SMIM44 SETX SLC1A5 CFH NCALD KDELR1 AGO2 RAB33B HOMER1 IKBIP ADSS2 CENPU PTPRS UBR5 SOS2 TOMM70 MAML3 LMBR1
TTC17 ZFAND3 STAT6 PTBP2 CEP85 NAP1L4 MAPKAP1 DSG2 BZW2 RPS2 JAK1 PALS1 AGPS HSP90AB1 RC3H1 PITPNA SLC39A11 CAPN2 ZKSCAN1 BSDC1 ARHGAP21 CCDC57 BTF3L4 RPL28 RPLP0
APLP2 EXOC4 VPS13D GLO1 VIM SPTLC2 MYH9 AAK1 POU2F1 ANTXR2 MEIS2 VPS13C ZMYND8 SMAP2 KRIT1 PHC3 BMPR2 STAMBP RPL8 SLC38A2 ZDHHC3 NAT10 TBCK BBX GFPT1
HYCC1 DNAJC9 MRTO4 H2AC6 MTCL2 TPI1 BTBD9 MGAT5 TPT1 ELOVL5 RABEPK R3HDM1 DDX56 UHRF2 UGGT1 SERPINB6 LDLR CUL5 IGFBP4 ABCC5 TRPV2 TYW1B N4BP2 CAVIN1 TMBIM6
METTL2B TANGO6 BDP1 RPS14 HLCS PTPN7 DLG1 SCN9A ST6GAL1 GSR LBR PDXDC1 MARCHF6 CRKL EIF4G3 SPTBN1 CALU SLF2 EGLN3 BOD1L1 UPF3A NT5C2 RPL7 STAG2 ITCH
SNRPD2 ECPAS ZNF496 TUFM SCARB1 PRR11 SAMSN1 GOLGA4 HSPB1 CATSPERB NEK7 RPS8 TFCP2 MUSK RANGAP1 SLC27A5 PAIP1 TUBA1B TIMM50 TAPBP RTN4 TMEM117 GART GGPS1 XRCC4
CENPF PTK2 THSD4 FBXO28 HERC1 EGFL7 ZDHHC20 BRCA2 LIN9 SRPK2 ESYT2 KIAA0586 TTC7B RPL7A TBC1D20 COMMD10 GRID1 NFE2L1 SLC6A8 PDE4A EIF4G1 ZFPM2 CBX5 LMO2 PSMA1
NMU CRLF3 USP32 KLHL18 STX5 RICTOR BPTF PPARGC1B PABPC1 NME7 LTBP1 DENND1A FUBP3 BLTP3A HCFC1 APOC1 TAOK1 PCED1B EYA3 ZBTB38 ANGPT1 HSPA5 PNPT1 KRT8 BCOR
BCL2L1 FTL SSR4 CEP152 NT5DC3 MED12 ARFGEF1 KCNQ5 TOX4 RSL1D1 HDAC7 RRM1 RPS18 IGF1R PLCB1 RPL37A OXCT1 XYLB KPNB1 NUP98 RPS20 CKB TPM4 NUP214 RPS3
VPS35 CENPE RABL6 DCAF7 CXXC5 CD164 BRAF HSPA9 HMGCS1 DNAJC21 PKD1 POLA2 DIAPH3 TNPO2 MINDY3 GAPDH UBAC1 NOL10 DNAJC5 TGOLN2 BCR NFATC2IP POLE BST2 DNAJC1

Gene list: K562 NAVITOCLAX 100NM 24H
